# CPC013 HCC515 6H-s1216-10.0

Organism: Homo sapiens
Source: Enrichr library LINCS L1000 Chem Pert
Set type: genes differentially expressed after treatment with a drug or compound
Resource: https://clue.io/

Up-regulated or higher (58):
IDH3B NBR1 ANGPT2 PTPN22 NOTCH2 CNOT3 KRT12 CNOT8 ECEL1 DDR1 CPNE6 LILRB3 OGG1 PPFIBP2 EGOT MEIS3P1 CHL1 CDK10 ST8SIA3 APOOL BBIP1 NCR3 CCDC91 TOX4 JUN
UCP3 NFIL3 DOCK2 MAP2K2 BCL6 NCK2 COLGALT2 HNRNPA3 RIPOR1 IFNGR1 ARHGAP11A EXT1 IER3IP1 ZNF79 CDK5RAP3 KRT13 MTMR7 CASQ2 BABAM2 KLRK1 TIPARP PROM1 IFI44L ZNF821 TMED10
ATP8A1 NOS2 ABCE1 CFAP298 B9D2 CIB2 HSPA1L GYG2

Down-regulated or lower (117):
FAM13A, GGTLC2, CSF3, BRF2, GJB1, KXD1, AURKA, SH3BP5, ECD, NNT, AMACR, CARMIL1, EMC7, C3, PRKAR1A, ASMT, GABRA4, CCDC33, SLC38A6, CCDC40, CIAO3, PPP1R14B, GABRB2, KIF14, ANKRD10,
SERPINA6, SMYD3, ADH5, FAIM, RFC2, FTCD, BTG3, ABLIM1, BHLHE40, FOXC2, ABCA6, LSM14A, HCFC2, SLC22A1, PSMD2, CRB1, DDX39A, SQLE, CLINT1, JMJD6, ATP5F1D, TRMT5, MIF, CA4, PSMD9,
HGD, KHDC4, LIPA, ABCD2, KLHL26, COA1, VAPB, AMDHD2, DKK3, CSTF2T, RAC2, CASKIN2, ICAM1, ERC2, EED, PRX, CASP10, HOXB8, EDNRB, SSTR3, ARSD, EGFR, ARL4D, SPPL2B, ABCC2,
PHKB, FDFT1, FAM149A, ADAMTS7, APEH, ARHGAP35, ARPC2, TCERG1, DPF2, BNIP3L, ARID5B, SPAG7, CSF3R, CD6, GDI2, CYP3A43, ABCA5, KAT6A, ACVRL1, CACNA1I, PPAT, DVL2, CALU, OXA1L, FAM149B1,
KCNS3, MAP2K5, DENND5B, CTRL, HROB, ADAM11, AQP8, CLDN7, APOF, SMNDC1, CRIM1, AQP1, CASP3, SFN, HDAC6, MNAT1, LRRC15
